Set: Ramipril-620 uM in DMSO-Rat-Primary rat hepatocytes-0.67d
Species: Rattus norvegicus
Database: Enrichr library DrugMatrix
Set type: genes differentially expressed in rat or human cells and tissues after a compound
Resource: https://ntp.niehs.nih.gov/drugmatrix/

Up-regulated or higher (307):
A2m, Abhd2, Acly, Acy1, Afg3l2, Ahcy, Ak2, Akr1a1, Akr1b15, Alb, Alkbh3, Amfr, Anapc11, Ankrd13c, Anxa2, Ap2m1, Apoa2, Apoa5, Arfgap3, Arl2bp, Arl6ip5, Atf3, Atg12, Atp1b3, Atp6ap2,
Atp6v0b, Atp6v1c1, Avpr1a, Bag2, Bag3, Bri3, Brk1, Btf3, C10h5orf15, Cacul1, Cacybp, Calm2, Canx, Capn15, Casp4, Ccl2, Ccng1, Cct2, Cd14, Cd276, Cdk11bl1, Cdkn1a, Cfl1, Chchd3, Chmp5,
Chordc1, Cib1, Cisd1, Cks2, Cldn3, Cldnd1, Clta, Cmtr1, Cnih4, Cnppd1, Col1a1, Commd6, Commd8, Comt, Copa, Cope, Cops2, Cops4, Cox5a, Crem, Cstb, Cxcl16, Cyp1a1, Cyp2e1, Dazap1,
Depp1, Dgat2, Dhrs1, Dhx38, Dlat, Dnajb9, Dnajc3, Dohh, Dph3, Dstn, Dynll1, Eef1b2, Egln1, Eif3g, Eif3h, Eif4e2, Emc3, Emc6, Fabp1, Fam111a, Fbxo7, Fetub, Fmo5, Frk, Fth1,
G0s2, Gabarap, Gclm, Glmp, Gpbp1, Gspt1, Gsr, Gstp1, Haus8, Hbs1l, Herpud1, Hmox1, Hprt1, Hspa5, Hspa8, Hspb8, Ibsp, Ifrd1, Irak1, Itgav, Itgb1, Itih4, Itpa, Ivns1abp, Jpt2,
Kdelr2, Klc1, Klf6, Kmt5a, Kti12, Lamp1, Lcn2, Litaf, Lrrfip2, Lsm5, Ltap1, Lypla2, Magt1, Maml3, Man1b1, Manf, Mapk6, Med21, Mesd, Mgat4b, Msmo1, Mtor, Nap1l4, Nfyb, Nme2,
Nomo1, Nop10, Nop58, Nptxr, Nr1h3, Nsun2, Ntmt1, Nup93, Nupr1, Odc1, Oip5-as1, Orm1, Os9, Osbpl9, Oser1, Osgin1, Ostf1, P4hb, Pabir1, Pacc1, Papola, Pbld1, Hnf1a, Pdcd6, Pdrg1,
Pelo, Pfdn2, Pgam1, Phb2, Pitrm1, Pkp2, Plekhb2, Plrg1, Pmm2, Pnpla2, Polr2g, Ppcs, Ppdpf, Ppif, Ppp1cb, Ppp1r3c, Prdx1, Prelid1, Prkaa1, Prps1, Prr13, Psma5, Psmb3, Psmb7, Psmc1,
Psmc2, Psmc4, Psmd2, Psmd5, Psmd9, Psme4, Pttg1ip, Rab11a, Rab11fip5, Rab21, Rab5if, Ran, Rbbp7, Rbis, Rbm10, Rbp1, Rcl1, Rexo2, RGD1565157, Rheb, Rpl10, Rpl10a, Rpl12, Rpl23, Rpl29,
Rpl32, Rpl35a, Rps15, Rps17, Rps19, Rps20, Rps3a, Rps5, Rps7-ps20, Rps8, Rpsa, Rsl1d1, Rtcb, S100a10, Sar1b, Sdcbp, Sdf2l1, Sec22b, Sec23b, Secisbp2l, Serpina3c, Sert1, Sertad1, Slc35f5, Slc3a2,
Slc48a1, Smad5, Sms, Snrnp27, Snrpb, Spcs3, Spns1, Srd5a1, Srxn1, Stat3, Stip1, Stk10, Taldo1, Tatdn2, Tfam, Tgoln2, Timm10, Tln1, Tmed10, Tmed2, Tmed9, Tmem11, Tmem167b, Tmem248, Tmem50a,
Tmem9b, Tpd52l2, Tprg1l, Trim27, Trim35, Tspan31, Tubb4b, Txn1, Txndc12, Ube2f, Ube2j1, Ube2j2, Ubqln1, Ugdh, Uqcrh, Urm1, Usp14, Usp3, Vangl1, Vdac2, Vdac3, Vmp1, Wapl, Xpo1, Ybx3,
Yipf5, Yrdc, Zc3h15-ps3, Zdhhc16, Zfp219, Zfp36l1, Zwint

Down-regulated or lower (293):
Cdc42, Lgals3bp, Selenop, Cdc50a, Pdcl3, Mrpl10, Slc22a18, Cd302, Mrpl42, Plpp2, Sub1, Popdc2, Cavin3, Gstt3, Cops9, Ythdf3, Atp5f1d, Atp5f1a, Cd74, Pecr, Ndufaf8, Nipsnap3a, L3mbtl2, Hao2, Ebpl,
Hspe1, Pmpca, Gstm1, Gsta3, Pnrc1, Eif4ebp1, Timm8a1, Pck1, Lage3, Eif3a, Gadd45a, Rps11, Alg5, Lsr, Nubp1, Mal2, Uqcrc2, Npm1, Mrpl28, C18h18orf32, Ak3, Psma6, C9, Adora3, Cbr4, Copb2,
Psme2, Vps25, Spp2, Gpnmb, Glod5, Asgr1, Tubb5, Sult1a1, Lgals3, F10, Tmem205, Mgst1, Wdr83os, Nrep, Acta1, Eif5, Perp, Psmd6, Gars1, Rarres2, Slc40a1, Serpinb9, Adss2, Lhpp, Nedd8,
Lrpap1, Pgap6, Trap1, Agrn, Cdh17, Itih3, Vegfa, Cd63, Gda, Ldha, Rnls, Skap2, C4bpa, Tagln, RGD1564906, Clu, Slc17a5, Mtarc2, Atp5f1c, Vtn, Pdlim1, Usp5, Rraga, Snw1, Myadm,
Pon1, UGT1A6, Cp, Ywhah, Acta2, Ubl4a, Vps29, Net1, Ephx1, Map3k12, Lman1, Cfi, Wbp2, Tspan3, Hadh, Adh1c, Palm2akap2, Akr7a3, Nit1, Ptgr1, Gadd45gip1, Fam91a1, Cpne3, Atg101, Cyp2c22,
Col18a1, Slc39a4, Prdx4, Tram1, Ugp2, Gbe1, Plbd2, Atp5mc3, Ldhal1, Irf7, Nme3, Grpel1, Selenof, Dst, Abcb11, Tardbp, Kcna2, Hp, Mpc1, Dnpep, Rpl39, Psma4, Mrps33, Pigr, Tsc22d4,
Anp32a, Polr1h, Azgp1, Lcat, Cyp2c6, Psme1, Ca3, Slc25a3, Adi1, Rps10, Fads1, Tpm4, C1s, Slc4a4, Manba, Cuta, Urah, Tsn, Hcfc1r1, Pacsin3, Dctpp1, C2, Rhoc, Ces1c, Serbp1,
Psmb10, Bax, Wdr1, Bzw1, Cxcl9, Psmb2, Ttn, Slc22a1, Ndufb8, Ndufb5, Prdx2, Iftap, Adtrp, Cideb, Mrps18b, Cox7a2l, Ndufa5, Pccb, Xylb, Tjp1, Apcs, Tmpo, Mtch2, Msrb1, C13h1orf115,
Ctsl, Cyp1a2, Apoc1, Tmem176a, Trir, Pcbp1, Dpp4, Rnf128, Creg1, Pdia5, Paics, Dars1, Sult1e1, Rpl6, Acadl, Sod1, Hnrnpa1, Sec11a, Hmgn1, Etf1, Rrp7a, Gsta2, Tes, Sox4, Hacd2,
Tbca, Ubl3, Dram2, Gnb1, Aldh3a2, Thada, Bnip3l, Srrm2, Apoe, Trim28, Fam162a, Ndufs7, Mrpl27, Arl6, Gc, Mrpl17, Wfdc2, Pah, Sdhb, Fcgrt, Coa5, Swi5, Cav1, Sh3bgr, Uap1l1,
Sptbn1, Unc50, Rps6, Vps9d1, Cycs, Ube2l6, Sorbs2, Znrf1, Cd1d1, Proc, Bcas2, Apoa1, Mrpl16, Mrps7, Nipsnap1, Lurap1l, Gpx2, Khk, Mrpl43, Mfn1, Tpt1, Gldc, Usp18, Nlgn2, Selenow,
Puf60, Cyp51, Ddx6, Sc5d, Mrfap1, HSD3B, Atp5pb, Rbm3, Ndufa3, LOC100910973, Shmt2, Hnrnpk, Dynlt3, Mfge8, S100a16, Serpina3n, Selenbp1
